Organism: Homo sapiens
Source: CM4AI KOLF21J CRISPRi Gene Perturbation Atlas, Harmonizome

Up-regulated genes (293):
NWD1, PCDHB9, TEAD1, GRIN1, CCN5, NME8, GNS, CEBPA, BRMS1L, H3C3, FBXO27, ACVR1B, GLIPR1L2, PNPLA1, MSH3, LAMB4, ZCCHC12, LY6G6D, TRPM5, SLC38A8, CDK16, FOCAD, GJA5, MYL9, NEU4,
SLC28A2, UNC45B, PDC, SNAI2, LAD1, MAT2B, PLEK2, MON1B, CCDC187, MBOAT2, PIWIL3, TAS2R10, CERKL, CD19, PLXNB3, OCM, CSK, CDH19, COL20A1, TLE6, TP53BP1, DISP2, SMIM10, CEP63, DNAH12,
LTF, POU2AF1, SCIN, TMEM161B, OR14A16, MPDU1, UTS2B, YIPF7, CLEC18B, RBM5, LAMA5, PLB1, CPO, LIN52, LCNL1, SLC36A3, BTBD16, H3C12, H2BC13, SMIM45, PRPH, TCERG1L, TP63, IFFO2, SMC4,
H2BC3, LRRC19, ERAS, VCX3A, MAPK10, WFDC9, KHDC1L, MFAP4, EVI2A, SLC38A3, ASGR2, CADM2, GSG1, FAM174B, POMP, KCTD21, MYEOV, TFAP2A, TRADD, PTH1R, ITIH6, PNOC, C9orf152, MMP20, ERICH6,
FCMR, MRPS30, GBP4, RAB36, INVS, C2CD4D, AMBRA1, ADGRF1, SHROOM3, ATF7IP, PCIF1, NGB, SMIM38, PIP4K2C, TTLL9, RP1, DNAAF1, TACSTD2, IDI2, HTR3C, GBA3, TNFSF15, BCO1, TENT5D, ENTHD1,
USP33, LOC102724877, REC114, CIB2, C19orf38, CSF1R, SSTR5, SPINT3, OBSL1, FAM76B, NPAS4, BPGM, NXPE1, HTR6, ODAD1, OR14A2, DZANK1, COX8C, H4C3, KRABD2, CPNE8, ZNF844, SLC2A5, WDR36, CFAP45,
PANX3, TBC1D4, PHF24, IL4I1, PARP15, JOSD2, LMNTD1, TEX101, PCNX2, ABO, RGPD8, RHD, LONRF3, ADAM2, SAMD11, TRIM31, PAX3, NHLRC2, KCNJ1, CIBAR2, ADAM20, INSM1, RNF183, RASSF10, BTBD18,
ANKHD1, PRR16, WHR1, SLC6A2, SLC6A12, NKX3-1, GNG8, OR8H1, OVOL1, CCNO, RNASEH2C, TSPAN16, EHF, COQ8B, ICAM5, KCNJ8, SHOX2, GPR87, TMEM235, GPR35, TMEM82, THBS1, VTCN1, THAP6, ZIM3,
CFP, LRRD1, KCNJ9, MCC, GOLGA8H, SUSD2, PDZRN4, MS4A7, ZNF648, GLI3, TECPR1, ETAA1, PRAP1, ADIRF, ZNF587, PANK3, NFKBIA, EPHA4, BLK, KLLN, FABP9, CYP4F12, MUC16, ZSWIM2, BTG4,
ASIC2, DUSP13B, BTD, PRDM1, TMEM185A, ZBED11, CAMSAP1, SCNN1G, TMEM151B, IL22RA1, DLX4, GSC, GHRH, LMOD2, IFI16, PRR22, STAT3, SERF1A, RGS6, OOSP1, SPHKAP, LAMB2, CCDC92, GPR34, EIF4E1B,
LOC124900192, ZNF652, MAP3K2, CAMK1G, RHAG, VWC2L, COG3, CIMAP2, SMG1, NOTCH2NLB, PON1, MINDY4B, NLRP14, C11orf42, LRRK2, FBXO11, TNIK, GABPA, TNNI1, ROPN1L, IHO1, NR1I3, C17orf78, RNF145, RNASEL,
STAP1, ZNF596, KLHL35, KCNE5, MYO1C, DGCR6, ZNF800, PCDHGA12, MUC5B, KCNA7, TMSB15C, FBXW4, FITM1, ROPN1B, MMP19, CMTM2, PIH1D2, FGD4

Silenced gene: MED16
